Organism: Homo sapiens
Source: Harmonizome dataset CMAP Signatures of Differentially Expressed Genes for Small Molecules
Set type: small molecule perturbation
Association: gene-small molecule associations by differential expression of gene following small molecule perturbation
Measurement: gene expression by microarray

Increased expression (98):
- ADAP1 (ArfGAP with dual PH domains 1)
- ARC (activity regulated cytoskeleton associated protein)
- ARNT (aryl hydrocarbon receptor nuclear translocator)
- ATAT1 (alpha tubulin acetyltransferase 1)
- ATF7IP (activating transcription factor 7 interacting protein)
- ATRN (attractin)
- CACFD1 (calcium channel flower domain containing 1)
- CCDC9 (coiled-coil domain containing 9)
- CCN1 (cellular communication network factor 1)
- CCR2 (C-C motif chemokine receptor 2)
- CD52 (CD52 molecule)
- CFLAR (CASP8 and FADD like apoptosis regulator)
- CLCN5 (Cl-/H+ antiporter 5)
- CTBP2 (C-terminal binding protein 2)
- CTNS (cystinosin, lysosomal cystine transporter)
- DCAF15 (DDB1 and CUL4 associated factor 15)
- DMPK (DM1 protein kinase)
- DOK4 (docking protein 4)
- DSCAM (DS cell adhesion molecule)
- DTNA (dystrobrevin alpha)
- EFNA3 (ephrin A3)
- ELOVL5 (ELOVL fatty acid elongase 5)
- EML3 (EMAP like 3)
- EPOR (erythropoietin receptor)
- ERAP1 (endoplasmic reticulum aminopeptidase 1)
- EXO5 (exonuclease 5)
- FHL1 (four and a half LIM domains 1)
- FSCN1 (fascin actin-bundling protein 1)
- FZR1 (fizzy and cell division cycle 20 related 1)
- GBP1 (guanylate binding protein 1)
- GMPR (guanosine monophosphate reductase)
- GNAQ (G protein subunit alpha q)
- GNG11 (G protein subunit gamma 11)
- GON4L (gon-4 like)
- GOSR1 (golgi SNAP receptor complex member 1)
- GPER1 (G protein-coupled estrogen receptor 1)
- GYG2 (glycogenin 2)
- HFE (homeostatic iron regulator)
- IL2 (interleukin 2)
- IL22 (interleukin 22)
- KCTD7 (potassium channel tetramerization domain containing 7)
- KIAA0930 (KIAA0930)
- KRIT1 (KRIT1 ankyrin repeat containing)
- LAMP1 (lysosome associated membrane protein 1)
- LAX1 (lymphocyte transmembrane adaptor 1)
- LPIN2 (lipin 2)
- LRP5L (LDL receptor related protein 5 like (pseudogene))
- LRRC23 (leucine rich repeat containing 23)
- LYST (lysosomal trafficking regulator)
- MALT1 (MALT1 paracaspase)
- MAP2K5 (mitogen-activated protein kinase kinase 5)
- MEAK7 (MTOR associated protein MEAK7)
- MED16 (mediator complex subunit 16)
- MICALL1 (MICAL like 1)
- NAIP (NLR family apoptosis inhibitory protein)
- NCBP1 (nuclear cap binding protein subunit 1)
- NF1 (neurofibromin 1)
- NR6A1 (nuclear receptor subfamily 6 group A member 1)
- PADI1 (peptidyl arginine deiminase 1)
- PBXIP1 (PBX homeobox interacting protein 1)
- PER1 (period circadian regulator 1)
- PHC1 (polyhomeotic homolog 1)
- PPP2R5B (protein phosphatase 2 regulatory subunit B'beta)
- PRF1 (perforin 1)
- RALGPS1 (Ral GEF with PH domain and SH3 binding motif 1)
- RBM34 (RNA binding motif protein 34)
- RECQL5 (RecQ like helicase 5)
- RIPOR1 (RHO family interacting cell polarization regulator 1)
- SAP30 (Sin3A associated protein 30)
- SBF1 (SET binding factor 1)
- SCUBE2 (signal peptide, CUB domain and EGF like domain containing 2)
- SEMA4G (semaphorin 4G)
- SIK3 (SIK family kinase 3)
- SIPA1 (signal-induced proliferation-associated 1)
- SMARCD1 (SWI/SNF related BAF chromatin remodeling complex subunit D1)
- SPRR1A (small proline rich protein 1A)
- SPSB3 (splA/ryanodine receptor domain and SOCS box containing 3)
- SPTAN1 (spectrin alpha, non-erythrocytic 1)
- SRPX (sushi repeat containing protein X-linked)
- STAG3L1 (STAG3 cohesin complex component like 1 (pseudogene))
- STAG3L4 (STAG3 cohesin complex component like 4 (pseudogene))
- STMN1 (stathmin 1)
- SYCE1L (synaptonemal complex central element protein 1 like)
- TADA2A (transcriptional adaptor 2A)
- TDRD3 (tudor domain containing 3)
- TLE1 (TLE family member 1, transcriptional corepressor)
- TLR5 (toll like receptor 5)
- TMEM212 (transmembrane protein 212)
- TNFRSF10C (TNF receptor superfamily member 10c)
- TOP3A (DNA topoisomerase III alpha)
- TRAF6 (TNF receptor associated factor 6)
- TSC22D4 (TSC22 domain family member 4)
- VPS13D (vacuolar protein sorting 13 homolog D)
- WAS (WASP actin nucleation promoting factor)
- ZFP36L1 (ZFP36 like 1 zinc finger CCCH-type)
- ZMIZ2 (zinc finger MIZ-type containing 2)
- ZNF34 (zinc finger protein 34)
- ZNF783 (zinc finger protein 783)

Decreased expression (98):
TAB1 TUBA3C PLCXD1 MMP15 PGBD5 SLC46A3 KDM8 RPGR LIG4 C21orf91 TBX19 TDRD1 LZTS3 ADAP2 UBQLN4 FLJ11710 ATP8B2 RAC3 ABCC4 PIM2 C14orf93 ARHGEF16 DHX35 TIGD6 SCML2
KLHL25 BICRA IRAK4 DAPP1 SP1 CDON OLFML2A TMEM183A ZDHHC14 RETSAT FBXO31 ONECUT2 HOXC10 R3HCC1L ALG12 KLF3 MAFB GPR27 SND1-IT1 CRADD USB1 ARHGAP11A GNL3LP1 GLS2 CPPED1
PROCR ZSCAN31 RAB3A ZNF205 NRSN2 PCDHB13 ERCC4 SCN1B AHDC1 GUCY1B2 PCDHB3 KLF7 EIF2AK2 ERN2 IPO8 TRIM25 VGF DRD1 INSIG2 H4C6 AFF4 BPHL INCENP WDR76 ZNF134
KRT24 MLLT11 BPGM SLC12A9 MAP1S SCHIP1 CHML PRKD3 SAV1 LOC202181 PTPRE PARP12 AKR7A3 MON1B GTF3C5 APBB3 LRFN3 ERMAP CEP97 IFI6 HLA-J ZBTB39 ZNF365

Set: fursultiamine-7349
